# MATR3

Organism: Homo sapiens
Source: CM4AI KOLF21J CRISPRi Gene Perturbation Atlas, Harmonizome

Up-regulated genes (252):
SMIM45, DHH, SNCB, ZC3H12D, ATP2B3, KLRF1, NPB, SGF29, TCAF2, WFDC13, CFAP276, LURAP1L, PLAT, METAP1D, TMC8, HSPA8, KIF19, TUBA4B, LMF2, LAMP3, TOM1, ENAH, CCDC78, NPPA, BSND,
BHLHA15, SLC5A3, FNDC9, LYSMD2, NELFA, SLC26A9, PCDHGA4, NECTIN4, TMEM65, RBM24, PLIN3, SOSTDC1, ARHGAP42, UBXN10, GAPDHS, POTEF, TMC2, H2BW2, CORO6, NUP88, AVPR1B, GFI1, TMEM31, FGF23, TEX12,
CDHR5, SPSB2, ASMT, NOTCH2NLR, MRGPRE, BFSP2, DCP1B, FFAR4, TAS1R1, GOLGA6L4, PSKH2, PTH1R, OVOL3, NRGN, SYNPO2, SH2D4B, SCN10A, WNT9B, SPDYE2B, ARMC5, LGALS4, CFAP61, KCNT1, DRAP1, SP5,
PATE2, PCDHAC1, OR10A2, KRT80, STING1, FAM167A, SGK2, CCDC87, CACNG3, ZNF582, ZNF773, RIPK1, GSDMA, KIF12, SMC1B, POLE4, PCDHGA3, DNAH1, KIF5A, BTG4, HMOX2, GZMM, ZNF503, LEUTX, EXPH5,
CHRND, TMEM235, RASGRF1, ASB12, RPEL1, GH2, LMNTD2, RNF227, SLCO2B1, HSD11B1, GNPTAB, HNF4A, NXNL1, MRPL2, PCDHGA2, GSC, ST6GALNAC2, DRD2, OR6X1, ISL1, GPLD1, TLDC2, NEU4, RRAGD, DLK2,
MIA, KLF2, ISL2, RIIAD1, ADAM32, C6, NRDC, FAM228A, NDP, ATL3, EEIG1, WBP2NL, UAP1L1, SPATA6, PGBD4, SLC6A18, NTF4, UNC5C, MACROH2A1, DNAJC5B, CFAP97D1, COL1A2, LCN12, TAL2, BDKRB1,
LYZ, ELF4, DYNLRB2, SPMIP9, IFNL4, GPR183, PKD2L1, GPRASP3, DNAAF6, CABP4, RBPMS2, METTL21C, OR6F1, RNF145, ANXA13, LRRN4CL, DAAM2, FAM156B, FAM177B, TREH, PLAU, EBF2, GABRD, LCNL1, ZNF804A,
DQX1, CCNL1, RFX3, SHC4, CALML6, BUD13, PCDHB9, ADH6, ZBTB38, ABCB11, ANXA10, MYMK, C20orf204, NHLRC1, TEX101, SLC6A13, HSD17B13, PROC, FAM161B, DCP1A, REXO2, AADACL3, CYP2B6, KLF1, SLC25A41,
SEC23A, LOX, MIX23, POLR2I, RRAGA, CACNG2, SEMA3B, GDAP2, CLCNKB, TMEM212, C19orf67, LRRC74B, AANAT, LCN1, CIDEA, ALDH1A2, WEE2, SLC51A, GIMAP4, TYR, LOC124906010, SLC3A2, C6orf58, IZUMO3, NGB,
MAMLD1, ALX4, OR51B5, DAND5, TTC38, GALT, EIF2S3B, ERFL, GABRA4, CEP152, MFAP4, MON1A, PTGER2, TMEM132A, LMX1A, RCE1, CSNK2A2, OPRM1, KRTAP5-11, B4GALNT1, IFIT1B, SLC38A8, GPR21, PAFAH1B2, WNT10B,
SPEF1, OR52K1
